# CPC001 HCC515 6H-ryuvidine-10.0

Organism: Homo sapiens
Source: Enrichr library LINCS L1000 Chem Pert
Set type: genes differentially expressed after treatment with a drug or compound
Resource: https://clue.io/

Up-regulated or higher (116):
- AASS (aminoadipate-semialdehyde synthase)
- ABCA5 (ATP binding cassette subfamily A member 5)
- ADAM11 (ADAM metallopeptidase domain 11)
- AICDA (activation induced cytidine deaminase)
- AK2 (adenylate kinase 2)
- AKR1B1 (aldo-keto reductase family 1 member B)
- AP2S1 (adaptor related protein complex 2 subunit sigma 1)
- APOE (apolipoprotein E)
- AQP1 (aquaporin 1 (Colton blood group))
- ARHGAP25 (Rho GTPase activating protein 25)
- ARHGAP33 (Rho GTPase activating protein 33)
- ARHGAP35 (Rho GTPase activating protein 35)
- ARID3B (AT-rich interaction domain 3B)
- ARID5B (AT-rich interaction domain 5B)
- ARL6IP1 (ARL6 interacting reticulophagy regulator 1)
- ARMCX6 (armadillo repeat containing X-linked 6)
- ARSD (arylsulfatase D)
- ATAD2 (ATPase family AAA domain containing 2)
- ATP11A (ATPase phospholipid transporting 11A)
- ATP6V0A2 (ATPase H+ transporting V0 subunit a2)
- ATP9A (ATPase phospholipid transporting 9A)
- AURKA (aurora kinase A)
- BCLAF1 (BCL2 associated transcription factor 1)
- BFSP2 (beaded filament structural protein 2)
- BSPRY (B-box and SPRY domain containing)
- C5 (complement C5)
- CACNA1I (calcium voltage-gated channel subunit alpha1 I)
- CACNG4 (calcium voltage-gated channel auxiliary subunit gamma 4)
- CACNG5 (calcium voltage-gated channel auxiliary subunit gamma 5)
- CASP1 (caspase 1)
- CAST (calpastatin)
- CAT (catalase)
- CCDC25 (coiled-coil domain containing 25)
- CCR9 (C-C motif chemokine receptor 9)
- CD4 (CD4 molecule)
- CD44 (CD44 molecule (IN blood group))
- CD6 (CD6 molecule)
- CDC14B (cell division cycle 14B)
- CDC40 (cell division cycle 40)
- CDH4 (cadherin 4)
- CDK13 (cyclin dependent kinase 13)
- CEP76 (centrosomal protein 76)
- CMAS (cytidine monophosphate N-acetylneuraminic acid synthetase)
- COIL (coilin)
- CPNE6 (copine 6)
- DERA (deoxyribose-phosphate aldolase)
- DICER1 (dicer 1, ribonuclease III)
- DNAJC9 (DnaJ heat shock protein family (Hsp40) member C9)
- DOK5 (docking protein 5)
- DPT (dermatopontin)
- EDEM3 (ER degradation enhancing alpha-mannosidase like protein 3)
- EGFR (epidermal growth factor receptor)
- EIF4E2 (eukaryotic translation initiation factor 4E family member 2)
- EN1 (engrailed homeobox 1)
- EPHX2 (epoxide hydrolase 2)
- EPOR (erythropoietin receptor)
- ESR1 (estrogen receptor 1)
- EZH2 (enhancer of zeste 2 polycomb repressive complex 2 subunit)
- FAIM (Fas apoptotic inhibitory molecule)
- FAM149B1 (family with sequence similarity 149 member B1)
- FBXL12 (F-box and leucine rich repeat protein 12)
- FN1 (fibronectin 1)
- FNBP1 (formin binding protein 1)
- FOXC2 (forkhead box C2)
- GJB3 (gap junction protein beta 3)
- GLP2R (glucagon like peptide 2 receptor)
- GNAI3 (G protein subunit alpha i3)
- GOLGB1 (golgin B1)
- GPR22 (G protein-coupled receptor 22)
- GTF2E2 (general transcription factor IIE subunit 2)
- HEMK1 (HemK methyltransferase 1, mitochondrial release factors N(5)-glutamine)
- HLA-DRA (major histocompatibility complex, class II, DR alpha)
- HLTF (helicase like transcription factor)
- HNF4G (hepatocyte nuclear factor 4 gamma)
- HSP90B1 (heat shock protein 90 beta family member 1)
- HSPH1 (heat shock protein family H (Hsp110) member 1)
- IGHM (immunoglobulin heavy constant mu)
- IMPG1 (interphotoreceptor matrix proteoglycan 1)
- ITFG2 (integrin alpha FG-GAP repeat containing 2)
- ITGA4 (integrin subunit alpha 4)
- ITGB3 (integrin subunit beta 3)
- KLF3-AS1 (KLF3 antisense RNA 1)
- KLHL21 (kelch like family member 21)
- LAP3 (leucine aminopeptidase 3)
- LYRM1 (LYR motif containing 1)
- MELK (maternal embryonic leucine zipper kinase)
- NABP1 (nucleic acid binding protein 1)
- NKAPD1 (NKAP domain containing 1)
- NOTCH1 (notch receptor 1)
- NR3C1 (nuclear receptor subfamily 3 group C member 1)
- NSUN5P1 (NSUN5 pseudogene 1)
- PEA15 (proliferation and apoptosis adaptor protein 15)
- PHGDH (phosphoglycerate dehydrogenase)
- PODNL1 (podocan like 1)
- PON1 (paraoxonase 1)
- POU5F1B (POU class 5 homeobox 1B)
- PRPF18 (pre-mRNA processing factor 18)
- PTK2B (protein tyrosine kinase 2 beta)
- PTPRF (protein tyrosine phosphatase receptor type F)
- REEP5 (receptor accessory protein 5)
- RHOV (ras homolog family member V)
- SH3BP5 (SH3 domain binding protein 5)
- SIRT3 (sirtuin 3)
- SMYD3 (SET and MYND domain containing 3)
- TAF4 (TATA-box binding protein associated factor 4)
- TCP10L3 (t-complex 10 like 3 (pseudogene))
- TLCD3A (TLC domain containing 3A)
- TRIM13 (tripartite motif containing 13)
- TWF2 (twinfilin actin binding protein 2)
- UBE2C (ubiquitin conjugating enzyme E2 C)
- UBQLN2 (ubiquilin 2)
- UTP14A (UTP14A small subunit processome component)
- ZC3H7B (zinc finger CCCH-type containing 7B)
- ZNF586 (zinc finger protein 586)
- ZNF821 (zinc finger protein 821)
- ZW10 (zw10 kinetochore protein)

Down-regulated or lower (51):
- ABCC6 (ATP binding cassette subfamily C member 6)
- ABCC8 (ATP binding cassette subfamily C member 8)
- ADCK2 (aarF domain containing kinase 2)
- AK2 (adenylate kinase 2)
- AKIRIN2-AS1
- ALOX5AP (arachidonate 5-lipoxygenase activating protein)
- ANAPC5 (anaphase promoting complex subunit 5)
- AOAH (acyloxyacyl hydrolase)
- API5 (apoptosis inhibitor 5)
- APOA1 (apolipoprotein A1)
- ATP6V1F (ATPase H+ transporting V1 subunit F)
- BAMBI (BMP and activin membrane bound inhibitor)
- BCKDHB (branched chain keto acid dehydrogenase E1 subunit beta)
- CAPN1 (calpain 1)
- CLN5 (CLN5 lysosomal BMP synthase)
- COPS8 (COP9 signalosome subunit 8)
- CRB1 (crumbs cell polarity complex component 1)
- CST6 (cystatin E/M)
- CYFIP2 (cytoplasmic FMR1 interacting protein 2)
- DCP1A (decapping mRNA 1A)
- DENR (density regulated re-initiation and release factor)
- DMAC2 (distal membrane arm assembly component 2)
- DR1 (down-regulator of transcription 1)
- ENOSF1 (enolase superfamily member 1)
- ERLIN1 (ER lipid raft associated 1)
- EYA2 (EYA transcriptional coactivator and phosphatase 2)
- FTSJ1 (FtsJ RNA 2'-O-methyltransferase 1)
- GABRR2 (gamma-aminobutyric acid type A receptor subunit rho2)
- GALE (UDP-galactose-4-epimerase)
- GMNN (geminin DNA replication inhibitor)
- GPD2 (glycerol-3-phosphate dehydrogenase 2)
- GSTZ1 (glutathione S-transferase zeta 1)
- GZMK (granzyme K)
- HADH (hydroxyacyl-CoA dehydrogenase)
- HDHD5 (haloacid dehalogenase like hydrolase domain containing 5)
- KAZALD1 (Kazal type serine peptidase inhibitor domain 1)
- KDELR2 (KDEL endoplasmic reticulum protein retention receptor 2)
- LILRB3 (leukocyte immunoglobulin like receptor B3)
- LSR (lipolysis stimulated lipoprotein receptor)
- MPZL1 (myelin protein zero like 1)
- P4HA2 (prolyl 4-hydroxylase subunit alpha 2)
- PLEKHH3 (pleckstrin homology, MyTH4 and FERM domain containing H3)
- PLSCR1 (phospholipid scramblase 1)
- RAC2 (Rac family small GTPase 2)
- RRN3 (RNA polymerase I transcription factor RRN3)
- SNHG20 (small nucleolar RNA host gene 20)
- ST8SIA3 (ST8 alpha-N-acetyl-neuraminide alpha-2,8-sialyltransferase 3)
- TALDO1 (transaldolase 1)
- TANC2 (tetratricopeptide repeat, ankyrin repeat and coiled-coil containing 2)
- TDRD3 (tudor domain containing 3)
- WASF3 (WASP family member 3)
